# CPC010 MCF7 24H-BRD-A61825514-10.0

Organism: Homo sapiens
Source: Enrichr library LINCS L1000 Chem Pert
Set type: genes differentially expressed after treatment with a drug or compound
Resource: https://clue.io/

Up-regulated or higher (120):
EDDM3B CHMP1B CLDN15 PROS1 SPAG7 CNTN5 RTL8C CALM1 ADK EIF3J ASMTL ABCA5 NR1H2 ITGAE SLC2A6 GHR ADCY2 EIF3M SUGCT ARHGAP19 FDFT1 AASS GADD45B GTF2H3 C1orf35
ARIH1 GREM2 ADH5 PPIL2 FLJ42627 ITPR1 FCER1G CNTN2 ARHGAP22 CD300A ALMS1 SHB FAIM DBT DCAF11 ACTG1 TLCD3A CYP4F11 SORBS3 PRCP APC GAR1 ITGA8 TCAF1 CFAP410
DHX9 GRN GNL3L BMP10 ASIC2 ADCY9 ABCA4 CYP2A6 PTN ERG CASP10 TIMCC ABCA6 DPYSL4 CTDSPL CEP76 C11orf71 PAX4 CPD PUM2 TENT4A GPER1 NKAPD1 ERAL1 TRIM13
TCP11L1 CYP51A1 GP6 CAPRIN1 IQGAP1 PLCE1 UBQLN2 EPOR APAF1 KRT31 CETN1 BRAP COQ8A STIMATE PGGHG CLEC4A KIR2DS5 DDB2 FAM13B EPS8L2 C19orf53 GABARAPL1 ACVR1 RAP1GAP APBA1
AP3D1 COIL FAM135A DTL SLC14A2 ADAMTS8 DMWD FOXN3 SNCA DYNC1LI2 APC2 CEP83 IFT122 FOXI1 SMNDC1 HNF4A ELOVL6 APOE DCK BIRC2

Down-regulated or lower (47):
ABCG1, ADAM22, AGFG2, ALDH9A1, ALDOA, AMD1, ANKRD36BP2, ATP6AP2, ATP6V1D, BBS4, CALB1, CALML5, CAPNS1, CARMIL1, CD79B, CDC40, CLEC1B, CPOX, CTNNAL1, CXCL2, DNAI2, EIF2B3, FRMPD4, GFI1B, GNA11,
H3-3B, HSPA1A, HTR3A, IFI44L, IL1R1, IL27RA, ILF2, INSIG1, ITPK1, KCNMA1, LILRB3, LPGAT1, MRPL19, ODR4, OPLAH, P4HA2, PHC1, PTPN21, SLF2, TMEM109, URI1, ZNF329
